# CRCGN014_HEPG2_24H:I07

Organism: Homo sapiens
Source: Harmonizome dataset Carcinogenome Chemical Perturbation Carcinogenicity Signatures
Set type: small molecule perturbation
Association: gene-small molecule perturbation associations by differential expression of gene following small molecule perturbation
Measurement: gene expression by L1000 assay

disodium 2-({4-[ethyl(3-sulfonatobenzyl)amino]phenyl}{4-[ethyl(3-sulfonatobenzyl)iminio]-2,5-cyclohexadien-1-ylidene}methyl)-5-hydroxybenzenesulfonate 20.28 um perturbation at 24 h in HEPG2 (Carcinogenome)

Increased expression (18):
- P4HTM (prolyl 4-hydroxylase, transmembrane)
- MAP7 (microtubule associated protein 7)
- GATA3 (GATA binding protein 3)
- CHMP6 (charged multivesicular body protein 6)
- MLLT11 (MLLT11 transcription factor 7 cofactor)
- C2CD2 (C2 calcium dependent domain containing 2)
- EGF (epidermal growth factor)
- STK10 (serine/threonine kinase 10)
- GPER1 (G protein-coupled estrogen receptor 1)
- CEBPZ (CCAAT enhancer binding protein zeta)
- CIAO3 (cytosolic iron-sulfur assembly component 3)
- KIF20A (kinesin family member 20A)
- CEMIP2 (cell migration inducing hyaluronidase 2)
- LOC122526780 (uncharacterized LOC122526780)
- SNAP25 (synaptosome associated protein 25)
- KCNK1 (potassium two pore domain channel subfamily K member 1)
- DENND2D (DENN domain containing 2D)
- RAB21 (RAB21, member RAS oncogene family)

Decreased expression (19):
- LDHD (lactate dehydrogenase D)
- IARS2 (isoleucyl-tRNA synthetase 2, mitochondrial)
- HMGCS1 (3-hydroxy-3-methylglutaryl-CoA synthase 1)
- SLC7A5 (solute carrier family 7 member 5)
- VAT1 (vesicle amine transport 1)
- C2CD5 (C2 calcium dependent domain containing 5)
- ZNF586 (zinc finger protein 586)
- TRIB3 (tribbles pseudokinase 3)
- PLK1 (polo like kinase 1)
- FGFR4 (fibroblast growth factor receptor 4)
- NRIP1 (nuclear receptor interacting protein 1)
- FBXL12 (F-box and leucine rich repeat protein 12)
- GNAS (GNAS complex locus)
- MRPL15 (mitochondrial ribosomal protein L15)
- WASHC4 (WASH complex subunit 4)
- PIK3R2 (phosphoinositide-3-kinase regulatory subunit 2)
- ZFPM2 (zinc finger protein, FOG family member 2)
- LOC102723713 (TP53-target gene 3 protein)
- TTC1 (tetratricopeptide repeat domain 1)
